CPC004 HA1E 24H-dexamethasone acetate-10.0
Homo sapiens, Enrichr library LINCS L1000 Chem Pert

Set type: genes differentially expressed after treatment with a drug or compound
Resource: https://clue.io/

Up-regulated or higher (32):
ADH5, APOE, ATP11B, AURKA, CAPRIN1, CEP76, CLEC16A, CPD, EPS8, ERG28, EXT1, GAR1, GATA3, GM2A, HS3ST3A1, ITGB3, JMJD7, KAT7, KCND3, KIF5C, LGI1, MAU2, NPY, NR2F6, NRG1,
PDGFA, PHAF1, PMP22, PNLIPRP2, TGM2, TRIM13, ZDHHC11

Down-regulated or lower (32):
ABCA5 AGRN AP3S2 ARHGAP33 ASAP3 ATP5F1D ATP6V1D ATRAID BBS4 BEX4 BMP7 CDADC1 CDH4 CDK10 CDKN2D CLOCK CTRB2 DKK3 DRAM1 ECEL1 GCAT GPC4 GTF2E2 LHX1 NPR2
NR3C1 NUP133 STAMBP TDRD3 ZNF783 ZNHIT2 ZNHIT6
